# BE-87-TM66_0.01uM

Organism: Homo sapiens
Source: Harmonizome dataset NIBR DRUG-seq U2OS MoA Box Gene Expression Profiles
Set type: drug perturbation
Association: gene-drug perturbation associations by differential expression of gene following drug perturbation
Measurement: gene expression by RNA-seq

Dose=0.01uM, [4-(5-aminomethyl-2-fluorophenyl)piperidine-1-yl][7-fluoro-1-(2-methoxyethyl)-4-trifluoromethoxy-1H-indol-3-yl]methanone, Known Tryptase inhibitor targeting TPSB2 (Novartis, 44631896)

Decreased expression (1):
PEX10

Link: https://pubchem.ncbi.nlm.nih.gov/compound/44631896
